CPC006 DV90 6H-cot-10b-44.4
Homo sapiens, Enrichr library LINCS L1000 Chem Pert

Set type: genes differentially expressed after treatment with a drug or compound
Resource: https://clue.io/

Up-regulated or higher (74):
- ANXA2P2 (annexin A2 pseudogene 2)
- TAF6 (TATA-box binding protein associated factor 6)
- AHCYL2 (adenosylhomocysteinase like 2)
- ACBD3 (acyl-CoA binding domain containing 3)
- RNF19A (ring finger protein 19A, RBR E3 ubiquitin protein ligase)
- P2RY2 (purinergic receptor P2Y2)
- GOLGA2 (golgin A2)
- TNFRSF11B (TNF receptor superfamily member 11b)
- TCF12 (transcription factor 12)
- FBXO24 (F-box protein 24)
- APOBEC3A (apolipoprotein B mRNA editing enzyme catalytic subunit 3A)
- PPFIBP2 (PPFIB scaffold protein 2)
- DHX8 (DEAH-box helicase 8)
- GUF1 (GTP binding elongation factor GUF1)
- MICOS10P1 (MICOS10 pseudogene 1)
- TBC1D1 (TBC1 domain family member 1)
- ATP2B1 (ATPase plasma membrane Ca2+ transporting 1)
- APOBEC3B (apolipoprotein B mRNA editing enzyme catalytic subunit 3B)
- ALDH18A1 (aldehyde dehydrogenase 18 family member A1)
- KIR3DL1 (killer cell immunoglobulin like receptor, three Ig domains and long cytoplasmic tail 1)
- PGM1 (phosphoglucomutase 1)
- DLEC1 (DLEC1 cilia and flagella associated protein)
- LAP3 (leucine aminopeptidase 3)
- TAX1BP1 (Tax1 binding protein 1)
- HACL2 (2-hydroxyacyl-CoA lyase 2)
- NOX4 (NADPH oxidase 4)
- TCERG1 (transcription elongation regulator 1)
- CYP1A2 (cytochrome P450 family 1 subfamily A member 2)
- RADX (RPA1 related single stranded DNA binding protein, X-linked)
- AKR1B1 (aldo-keto reductase family 1 member B)
- ATP6V0A1 (ATPase H+ transporting V0 subunit a1)
- P2RY14 (purinergic receptor P2Y14)
- RGS9 (regulator of G protein signaling 9)
- RBCK1 (RANBP2-type and C3HC4-type zinc finger containing 1)
- P2RY13 (purinergic receptor P2Y13)
- CACYBP (calcyclin binding protein)
- ACSF2 (acyl-CoA synthetase family member 2)
- BAZ2A (bromodomain adjacent to zinc finger domain 2A)
- TJP1 (tight junction protein 1)
- HTR5A (5-hydroxytryptamine receptor 5A)
- MKNK1 (MAPK interacting serine/threonine kinase 1)
- NPAS2 (neuronal PAS domain protein 2)
- ZNF451 (zinc finger protein 451)
- EGFR (epidermal growth factor receptor)
- PPIA (peptidylprolyl isomerase A)
- CBLL1 (Cbl proto-oncogene like 1)
- AGR2 (anterior gradient 2, protein disulphide isomerase family member)
- CALU (calumenin)
- ANXA2P1 (annexin A2 pseudogene 1)
- DYRK1B (dual specificity tyrosine phosphorylation regulated kinase 1B)
- TM4SF1 (transmembrane 4 L six family member 1)
- INO80B (INO80 complex subunit B)
- GJB3 (gap junction protein beta 3)
- ALDH7A1 (aldehyde dehydrogenase 7 family member A1)
- TCTN1 (tectonic family member 1)
- UBQLN2 (ubiquilin 2)
- TM9SF1 (transmembrane 9 superfamily member 1)
- ARID5B (AT-rich interaction domain 5B)
- MOG (myelin oligodendrocyte glycoprotein)
- MTCL1 (microtubule crosslinking factor 1)
- TCF3 (transcription factor 3)
- DAPK1 (death associated protein kinase 1)
- ATP2A3 (ATPase sarcoplasmic/endoplasmic reticulum Ca2+ transporting 3)
- CR2 (complement C3d receptor 2)
- PREP (prolyl endopeptidase)
- SEC23A (SEC23 homolog A, COPII component)
- GPX1 (glutathione peroxidase 1)
- CAPN10 (calpain 10)
- CHD8 (chromodomain helicase DNA binding protein 8)
- ME2 (malic enzyme 2)
- RTN3 (reticulon 3)
- HUNK (hormonally up-regulated Neu-associated kinase)
- IDH3A (isocitrate dehydrogenase (NAD(+)) 3 catalytic subunit alpha)
- CEP72 (centrosomal protein 72)

Down-regulated or lower (98):
AASS, ABI2, ACTL7A, ADCK2, ADM, AHNAK, AICDA, ANO2, APPBP2, AQP1, ARAP2, ARHGAP35, ASGR1, ATP2C1, BMP7, BNC2, BRD3OS, BZW1, CAMK2B, CASKIN2, CASP3, CCHCR1, CENPM, CHD3, CNOT4,
COPB2, CORIN, CUL4B, DAXX, DSP, DUSP7, EDA2R, EED, ELK4, ERC2, F7, GATA3, GDPD5, GJA5, GPAA1, HNRNPH2, HNRNPUL2, HOXA11, HROB, HSPH1, IGF2R, ITSN1, LDAH, LSM14A, MARS1,
MELK, NPEPL1, NQO2, PAK6, PCM1, PKLR, PLP1, PLS3, PLVAP, PLXDC1, PLXNA1, PODXL, POLR3F, PRX, PUM2, REEP4, RFPL2, RFX1, RIMS2, RNASEH2A, RPA1, RPL18, RREB1, SERPINB3, SGF29,
SIKE1, SLC22A1, SLC30A10, SLC35F6, SLC38A6, SLC38A7, SLC3A2, SMNDC1, SNAPC3, SOX11, SPINK2, SPN, SPPL2B, SQLE, SRGN, SRPK3, SSTR3, STAT3, TBPL1, TMCO1, TWF2, YWHAE, ZNF821
